Gene list: 4-Octylphenol-700 mg/kg in Corn Oil-Rat-Kidney-5d
Species: Rattus norvegicus
Database: Enrichr library DrugMatrix
Set type: genes differentially expressed in rat or human cells and tissues after a compound
Resource: https://ntp.niehs.nih.gov/drugmatrix/

Up-regulated or higher (293):
Abcb10, Abcc1, Abcc4, Abi1, Acaa1b, Acsl1, Acta2, Actr10, Add3, Adipor2, Adora3, Adtrp, Agtrap, Ak3, Ak4, Akr1b15, Akr7a3, Aldh6a1, Anp32a, Aqp7, Arf4, Arhgef12, Arhgef28, Asic3, Asxl1,
Atp2b1, Baat, Banf1, Bcr, Bend5, Bmp4, Brd2, Ca2, Camk2n1, Canx, Capn15, Casr, Cavin1, Cbs, Cbx6, Ccdc86, Ccng1, Ccnt2, Cd47, Cd63, Cdc42, Cdc50a, Cdk19, Cdkn1c, Chst10,
Cideb, Cisd2, Cldnd1, Cpd, Cpne3, Cpq, Creg1, Csad, Cth, Ctsd, Ctsh, Ctsl, Cxxc5, Cyp26b1, Cyp2e1, Cyp4a8, Cyp51, Dao, Dapk1, Ddx24, Ddx6, Decr1, Desi2, Dgkg, Dnpep,
Dusp2, Ednrb, Eef1b2, Efr3a, Eif3a, Epcam, Ephx1, Eps8, Esd, Espn, Faap24, Fam120a, Fbxw5, Fhl1, Foxa3, Fst, Fyttd1, Gadd45a, Galm, Galnt2, Gda, Ghdc, Glod5, Glyatl2, Gp2,
Gpr21, Gpx2, Gsta2, Gstm1, Gstt3, Hao2, Hectd1, Hibadh, Hip1, Hipk2, Hmga2, Hmgn1, Hoga1, Hrg, Hsd11b2, Hspa5, Hspa8, Inhbe, Irf2bpl, Itm2c, Kcna2, Kdelr1, Klf15, Klf6, Klf9,
Klk1b3, Kmt5a, Lamp2, Lamtor2, Lman1, Lrp6, Ltbp4, Lyplal1, Maf, Magt1, Map3k12, Mapre1, Mapt, Med1, Mef2a, Mgat3, Mgst1, Mme, Mmp11, Mmp2, Mpp1, Mrpl28, Mrpl43, Mrpl45, Mrps5,
Msi2, Mtdh, Mxd4, Nap1l1, Nf1, Nfib, Nit1, Nlgn2, Nptxr, Nr2f2, Nup214, Oxr1, P4ha1, P4hb, Pabir1, Paics, Palm2akap2, Pals1, Papola, Pck1, Pck2, Pcmtd2, Pdgfa, Pdia3, Pecr,
Perp, Pgap2, Pgap6, Pgrmc1, Pigr, Pip4k2a, Plagl1, Plau, Pld2, Plpp2, Plpp3, Popdc2, Ppargc1a, Ppp1r1a, Ppp3ca, Ppp4r3a, Prlr, Psat1, Psma4, Psmd4, Psmd6, Ptprj, Pxmp4, Qki, Rab5if,
Rabl6, Rai14, Ranbp1, Rbbp7, Rcor1, Ren, RGD1563521, Rhoa, Rnf181, Rpl10, Rpl10a, Rpl12, Rpl23, Rpl6, Rpp14, Rps10, Rps11, Rps19, Rps20, Rps5, Rpsa, S100a16, S100b, Sars1, Scn4a,
Sdcbp, Secisbp2l, Sert1, Sertad2, Sf3b2, Slc25a25, Slc25a52, Slc40a1, Slc4a4, Slc7a12, Slco1a8, Smim14, Smtnl2, Son, Spp1, Srrm2, Stat3, Stmp1, Stt3b, Stx7, Sult1c2a, Dst, Swi5, Syt17, Tacr1,
Tagln2, Taldo1, Tardbp, Thada, Tm9sf1, Tmbim6, Tmed9, Tmem147, Tmem183a, Tmem205, Tmlhe, Tns1, Tob2, Top1, Tor1aip1, Tpt1, Trappc5, Trio, Tsc22d4, Tsen34, Tsn, Txnip, Ube2b, Ube2g1, Uhrf2,
Usp2, Vapb, Vegfa, Vps51, Wbp1l, Wbp2, Wdr37, Wfdc2, Wls, Xylb, Ybx1, Ybx3, Yme1l1, Zbtb7a, Zdhhc3, Zfp36l1, Zfp462, Znrf1

Down-regulated or lower (307):
Aadat, Acaa2, Acadvl, Acox1, Acsl4, Acsm2, Acy1, Adh1c, Agrn, Agxt2, Ahcy, Akr1a1, Alad, Aldh3a2, Amfr, Anpep, Anxa1, Anxa5, Apcs, Apoo, Araf, Aspg, Atp5f1a, Atp5f1c, Atp5mc1,
Atp5mc3, Atp5mf, Atp5pb, Atp5po, Atp6ap2, Atp6v0b, Bkgd, Bmal1, Bola1, Bri3, Bsg, Btbd1, C17h6orf62-ps1, C18h18orf32, C1h11orf58, C1qa, C1qc, Calb1, Calm2, Ccz1, Cd74, Cela1, Churc1, Ciapin1, Cisd1,
Cisd3, Cltc, Cltrn, Cmbl, Coa5, Col4a1, Col4a5, Col6a3, Comt, Cops9, Cox14, Cox5a, Cox7b, Cp, Cpeb4, Crat, Crem, Crtap, Cryab, Cryz, Cstb, Cux1-ps1, Cx3cl1, Cxcl12, Cycs,
Dcn, Dcxr, Ddc, Defb1, Degs1, Dek, Dio1, Dmgdh, Dpp4, Dpp7, Dram2, Dus1l, Echdc2, Eci3, Egf, Eif2s1, Eif2s2, Eif4g2, Eif5, Eln, Elovl1, Ephx2, Etnk1, Ewsr1, Ezr,
Fbln5, Fbp1, Fem1b, Fh, Fkbp5, Flna, Fmc1, Fth1, Fuca1, Fuom, Furin, Fxyd2, G3bp2, Galnt11, Gamt, Gatm, Gc, Gclc, Gclm, Ggh, Gnb1, Gpm6a, Gpx3, Grhpr, Gsr,
Gss, Gsta3, Gstp1, H1f0, Haao, Hadhb, Hbs1l, Higd2a, Hipk1, HIST1H4B, Hnmt, Hnrnpk, Hspe1, Iah1, Id2, Idh3g, Igfbp3, Igfbp5, Igsf11, Immt, Inmt, Irak2, Itpa, Jkamp, Jtb,
Kdelr2, Kgd4, Khk, Kiaa1191, Kifc1, Pnp, Krt7, Lactb2, Lamtor1, Ldha, Ldhb, LOC100910973, LOC302085, LOC690109, Luc7l2, Macroh2a1, Mat2b, Mdh1, Mdh2, Mesd, Mgat4b, Mpc1, Mrfap1, Mrpl15, Mrps25,
Mrps33, Mrps35, Mrps7, Msmo1, Msrb1, Mtarc2, Mtmr6, Myh9, Nat8f3, Ndfip1, Ndrg1, Ndufa10l1, Ndufa5, Ndufb8, Ndufv2, Nedd4, Nedd8, Nek7, Nherf1, Nid2, Nme2, Nnt, Nr1h4, Numb, Odc1,
Osgin1, Ostf1, Pah, Pcca, Pcolce, Pgam1, Pitpnb, Plcg1, Pnpla2, Pnrc2, Ppp4r1, Prdx1, Prdx2, Psma5, Psmb3, Psmb7, Psmc4, Psph, Pth2r, Pts, Rab11a, Rab17, Rab29, Rapgef5, Rarres2,
Rbis, Rbm39, Rbp1, Retsat, RGD1564906, RGD1565157, Rheb, Rida, Rmnd5a, Rpl32, Rpl35a, Rps17, Rps6, Rps8, RT1-Da, S100a1, S100a4, Samm50, Sar1b, Sat2, Scnm1, Sdhb, Sdhd, Sec31a, Selenop,
Sephs2, Serping1, Sesn1, Slc16a1, Slc19a1, Slc22a1, Slc22a18, Slc22a2, Slc25a3, Slc25a33, Slc2a5, Slc37a4, Slc38a2, Slc39a8, Slc3a1, Slc45a3, Slco1a1, Smim7, Smpd1, Snx5, Sod1, Sostdc1, Spag9, Sparc, Spp2,
Sptbn1, Sub1, Sumo3, Tbce, Tceal9, Tcp1, Tff3, Tgm2, Tgoln2, Thap4, Thnsl2, Tln1, Tm9sf2, Tmem14c, Tmem252, Tmem256, Tnc, Trak1, Trappc6a, Tuba1b, Tubb4b, Txn1, Ufsp2, Ugdh, Umod,
Uqcrc2, Uqcrh, Urod, Uso1, Vps29, Wdr13, Wnk1
